Gene set: Valdecoxib-404 mg/kg in CMC-Rat-Kidney-3d
Species: Rattus norvegicus
Database: Enrichr library DrugMatrix
Set type: genes differentially expressed in rat or human cells and tissues after a compound
Resource: https://ntp.niehs.nih.gov/drugmatrix/

Up-regulated or higher (311):
Abcb6, Acaa1b, Acaa2, Acads, Acadvl, Acp2, Acss2, Adam15, Add3, Adnp, Adora3, Adsl, Aif1, Akr7a3, Alad, Alb, Amfr, Anapc11, Anapc15, Apoc1, Araf, Arl6ip5, Arpin, Asic3, Atp1b1,
Atp5f1c, Atp5mc1, Atp5mc3, Atp5mf, Atp6v0b, Atp6v1c1, Bach1, Banf1, Bckdhb, Bdh2, Bola1, Bud31, C1qa, Ca2, Ccl6, Cd74, Cdipt, Cdk5, Chdh, Chst10, Churc1, Cib1, Cinp, Cln6, Clta,
Cog2, Comtd1, Cope, Cops4, Cox14, Ctsf, Ctsh, Ctsl, Cyp2c6, Cyp2e1, Dapk1, Decr1, Defb1, Dgcr6, Dhrs11, Diaph1, Dnajc15, Dnpep, Dohh, Dph3, Dus1l, Eef1b2, Eef2, Eif2s1, Eif3g,
Eif3h, Eif5, Elovl1, Emc10, Ephx2, Erp29, Espn, Etfb, Exosc4, Exosc5, Ezr, Fahd2a, Fam162a, Fbxo22, Fbxo9, Fbxw5, Fcgrt, Ftcd, Fuom, Gabarap, Gadd45gip1, Gbe1, Gchfr, Gda, Glb1,
Glod5, Glrx3, Glul, Gng13, Gnmt, Gpx3, Grhpr, Grpel1, Gss, Gsta2, Gstp1, Guk1, Haao, Hccs, Hddc2, Hmga2, Hsd17b10, Hspa8, Hypk, Ibsp, Inhbe, Inmt, Itm2c, Itpa, Jak3,
Kcna2, Kcnt1, Klk1b3, Kmt2b, Lamp1, Lamtor4, Ldha, Ldhal1, Ldhd, Lgals1, LOC302085, LOC690109, Lrrc42, Ltap1, Macrod1, Mag, Man2c1, Map2k5, Mcrip2, Med1, Mfn2, Mgat1, Mgmt, Mif, Mmp14,
Mmp2, Mmp9, Mpp1, Mrpl28, Mrpl42, Mrpl43, Mrpl45, Mrpl9, Mrps24, Mrps33, Mrps35, Mrps5, Msrb1, Nat8f3, Naxd, Naxe, Ndufa10l1, Ndufa3, Ndufa5, Ndufb2, Ndufb7, Ndufb8, Ndufs6, Ndufs7, Ndufv2,
Nlgn2, Nme2, Nomo1, Nptxr, Nr1h3, Nsmce1, Ntmt1, Nubp1, Oas1k, Odc1, Oplah, Pabir1, Park7, Pcbp4, Pcsk7, Pdcd2, Pdrg1, Pebp1, Pecr, Pfdn1, Pgcka1, Pitpnb, Plcg1, Pmpca, Polr2i,
Popdc2, Ppfia4, Ppie, Ppp1ca, Ppp1r1a, Prph, Prpsap2, Psenen, Psma4, Psma5, Psmb10, Psmb3, Psmb4, Psmc2, Psmc4, Psmd13, Psmd3, Psmd4, Psme1, Pth2r, Ptpn6, Pts, Puf60, Rab17, Ran,
Rarres2, Rbbp7, Rbp1, Rcn3, Ren, RGD1563521, RGD1564906, Rhcg, Rnaset2, Rpl35a, Rpl6, Rpp14, Rps10, Rps11, Rps15, Rps17, Rps5, Rps6, Rps8, RT1-DMb, S100a1, S100a16, S100a4, S100a9, Sars1,
Scnm1, Sdhb, Selenoh, Selenow, Sert1, Sertad1, Slc17a5, Slc22a12, Slc25a25, Slc25a4, Slc2a5, Slc6a18, Slc7a12, Smad5, Snn, Snrnp27, Son, Srrm2, Stard10, Stn1, Stx5, Swi5, Tacr1, Tagln2, Thap3,
Timm10, Timm13, Timm8a1, Timp2, Tmem134, Tmem147, Tmem176a, Tmem223, Tmem256, Tmem38a, Tmem50a, Tnfsf12, Tpd52l2, Trappc5, Trappc6a, Trim27, Tsc22d4, Tst, Ttc1, Tubb4b, Txn1, Tyrobp, Uap1l1, Ubl3, Ubxn6,
Umod, Uqcc2, Uqcrh, Urm1, Urod, Use1, Usp3, Vamp5, Vps51, Washc3, Wfdc2

Down-regulated or lower (289):
Aadat, Abhd14b, Abhd17c, Acadm, Acox1, Acsl3, Acsl4, Acsm2, Acta2, Acy1, Adi1, Adss2, Auh, Agrn, Agxt2, Ak3, Akr1a1, Akr1b1, Aldh6a1, Anp32e, Anpep, Anxa5, Apoe, Arf4, Aspa,
Atp5pb, Atp6ap2, Atp6v0e2, Bckdk, Bkgd, Bri3, Btbd1, Btf3, Btg2, C10h5orf15, C18h18orf32, Calb1, Calm2, Ccdc47, Ccn2, Ccni, Cd63, Cdc42, Cdc50a, Cdo1, Cept1, Ces1c, Cfl1, Chd1l, Chpt1,
Cisd1, Cltc, Cltrn, Cmbl, Coa5, Col4a5, Comt, Copa, Cox5a, Cox7b, Cpeb4, Cpq, Crtap, Cryz, Cs, Ctbp1, Cth, Cubn, Cxcl12, Cyb5a, Cyb5b, Cycs, Cyp4a8, Dcxr, Ddc,
Degs1, Dek, Depp1, Dhtkd1, Dio1, Dnaaf9, Dpp7, Dram2, Dstn, Dusp3, Echdc1, Echs1, Eci3, Egf, Enpep, Epcam, Etnk1, Fads1, Fahd1, Fbln5, Fbp1, Fbxw11, Fh, Fmo1, Fmo3,
Fndc3a, Fxyd2, G6pc1, Gadd45a, Galnt11, Gatm, Gclc, Gclm, Gdi2, Ggh, Gnpnat1, Golga7, Gsta3, Hadh, Hadhb, Hao2, Herpud1, Hibadh, Hipk1, Hmgn1, Hnmt, Hnrnpf, Hnrnpk, Hnrnpm, Hoga1,
Hp1bp3, Hprt1, Hsbp1, Hsd11b2, Hspa5, Hspe1, Iah1, Idh3g, Ifrd1, Igfbp5, Igsf11, Immt, Irf2bpl, Ivns1abp, Kat2b, Kdelr2, Kgd4, Kiaa1191, Pnp, Lamp2, Ldhb, LOC103690178, Lrp2, Lrpap1, Maf,
Mal2, Map4k3, Marchf6, Mccc1, Mcee, Mgll, Mgst1, Mpc1, Mrfap1, Mrpl53, Msmo1, Mtarc2, Mtch2, Myh9, Ndel1, Ndfip1, Ndrg1, Nedd4, Nedd4l, Nedd8, Nek7, Nherf1, Nid2, Nipsnap1, Nisch,
Nit1, Nit2, Nlrp6, Nnt, Nrep, Nudt4, Osbpl9, P4hb, Pacc1, Pah, Pawr, Pcbp1, Pdia3, Pgk1, Pgrmc1, Plac8, Pnrc1, Pnrc2, Pole4, Ppfibp1, Ppp1cc, Ppp2ca, Ppp2r1b, Prdx1, Prkar2a,
Psma1, Psph, Pttg1ip, Pyroxd2, Rab11b, Rack1, Rbm39, Retsat, RGD1565889, Rheb, Rida, Rin2, Rnf5, Rnls, Rpl10, Rpl23, Rpl39, Rps19, Rps3a, Rraga, Sccpdh, Sdcbp, Sdhd, Sec11c, Sec23b,
Selenof, Selenop, Sephs1, Serp1, Slc16a1, Slc22a18, Slc25a3, Slc25a30, Slc37a4, Slc3a1, Slc3a2, Slc4a4, Slc6a8, Smpd1, Snw1, Snx2, Snx3, Snx5, Snx6, Sod1, Sostdc1, Spag9, Sparc, Spcs3, Spp1,
Spp2, Sptbn1, Srsf11, Srsf5, Sub1, Sypl1, Tagln, Tardbp, Tbca, Tceal9, Tff3, Thap4, Thnsl2, Tm9sf2, Tmbim6, Tmed2, Tmpo, Tnc, Tnni3, Tpm4, Tpt1, Tram1, Tsc22d1, Tsc22d3, Tspan12,
Uba2, Ugdh, Ugp2, Upb1, Uqcrc2, Uso1, Vdac2, Vps29, Wbp2, Wls, Ybx1, Ywhah, Zfp354a, Zfp36l1
